Organism: Mus musculus
Source: Enrichr library HDSigDB Mouse 2021
Set type: gene signatures collected for Huntington's disease research
Resource: https://www.hdinhd.org/

Genes (845):
Bcl7a, Clip4, Akap13, Card10, Rnf19a, Rfx1, Extl3, Itsn2, Odr4, Ttc17, Tirap, Map3k20, Hdgf, Bcr, Dnajc4, Spop, Syt15, Serpinb8, Igfbp6, Rbbp6, Arrdc4, Sec31a, Epha2, Myh9, Mbd4,
Rtn4, Ccar1, Abl1, Ajuba, Pcdhac1, Lpgat1, Cdc42bpb, Pcdhb4, Cav1, Lfng, Mif, Prpf38b, Krr1, Dstyk, Astn2, Irs1, Csnk1d, Pard3, Arih2, Rpn2, Plekhb2, Copg1, Susd4, Tagln, Opcml,
Synpo, Bcl9l, Zbtb43, Vgll4, Rnf40, Erc1, Colgalt2, Nes, Tspan5, Kdm5a, Ktn1, Nrip3, Flnb, Ar, Rab14, Rai14, Pcid2, Timp1, Grk6, Slc16a2, Hey1, Bmpr2, Cbx6, Zc3h12d, Oaz2,
Kifc3, Ankrd40, Chrna7, Anxa2, Paqr6, Ankhd1, Cxcr4, Mogs, Ncstn, Pcdhb18, Cox8a, Tmt1b, Ago1, Txndc5, Itga3, Ccnt1, Anxa3, Eif5, Fblim1, Dnajb5, Ykt6, Lpar5, Ccdc125, Bcl2l1, Clec11a,
Fam169a, Ttc3, Elk1, Dand5, Sec62, Sox4, Pcdha11, Nudt4, Usp13, Fbxl17, Srrm2, Pcdh17, Jakmip2, Ttc13, Ifitm1, Slx4ip, Atf5, Gclc, Itsn1, Arl10, Rbmx2, Eif4g1, Slc35e4, Wt1, Tmem150a,
Fuom, Tmbim6, Ndufaf8, Carm1, Faap20, Sec14l2, Fndc5, Bcl7c, Rhoc, Snn, Chml, Lima1, Cxcl16, Tsc22d3, Coq10a, Pgm2l1, Tusc1, Cnn1, Ubap2, Actn1, Trmt10b, Rarres1, Naaa, Zfyve21, Spred2,
Sp4, Nucks1, Lims1, Pax9, Slc30a1, Pum1, Fgf17, Tnfsf12, Smarcc2, Traf4, Klf5, Zdhhc14, Clcn2, Tle3, Arhgap32, Pip4p2, Tmem167b, Pex19, Fbxo45, Asxl1, Ppp1r18, Tacc1, Nrg2, Nr2f2, Notch1,
Atrx, Lzts2, Tmod4, Tcf7l1, Rbm25, Phf23, Nsl1, Syde1, Tnpo3, Foxc1, Pacsin2, Ep300, Hdac2, Hnrnpul1, Tshz1, Pcsk7, Rnf121, Nktr, Phlda2, Myl9, Hs3st3a1, Tulp3, Acvr1b, Kdelr1, Spats2,
Sntb2, Ddit4, Tnpo1, Plekha5, Ncor1, Foxo3, Cdca4, Dyrk2, Suz12, Ubap2l, Gng7, Efnb2, Foxred2, Ncoa1, Sox2, Mesd, Sptbn1, Slc35e3, Oxa1l, Kif5b, Wdfy3, Mllt3, Ednrb, Phf20, Crip2,
Hipk2, Gpatch2, Srrm1, Ripk2, Flot1, Kpna3, Gbx2, Map6, Atpaf2, Srpx, Scarf2, Esrrg, Plod3, Pou3f1, S100a11, Pura, Casp1, Tgfbrap1, Trir, Fer, Tex2, Bsg, Smarca4, Ring1, H2ac19,
Sdhc, Ash1l, Cep164, Runx1, Mapkbp1, Pcdh7, Tmem130, Smg6, Vps72, Dmkn, St3gal2, Fzd5, Rgs12, E2f7, Bag3, Ier5, Ak1, Pcbp2, Gnai2, Kcnj6, Rragc, Trmt13, Nudt17, Il27ra, Znrf1,
Rpl13, Slc14a1, Creb1, Ccser2, Ncald, Sh3kbp1, Lrrc8a, H6pd, Ltbp3, Hs3st3b1, Bid, Sart3, Pthlh, Fbxo21, Mbd5, Ccni, Niban1, Cd40lg, Cript, Srpk2, Mier2, Fam50a, Baiap2, Plk2, Dnmt1,
Sqle, Chst11, Thumpd3, Mdk, Sqstm1, Igdcc3, Irx5, Zc3h18, Purb, Sh3bp5, Zbtb38, Klf16, Dym, Khdrbs1, Perp, Polr2a, Dync1h1, Ly6h, Mn1, Abca7, Cr2, Camk1d, Kdm5d, Sf3b1, Usf3,
Kcnn3, Ifitm2, Elf1, Ctsa, Uhmk1, Cdkn2a, Cpt1a, Ptcd3, Id3, Maf, Ptpn6, Runx1t1, Cbl, Rasgrp1, Numbl, Sufu, Coro2b, Wapl, Col9a3, Zdhhc9, Gnpnat1, Nfkbia, Gls, Rab31, Hrct1,
Plaur, Rex1bd, Igf2r, Ptp4a3, Bloc1s5, Nqo1, Brd2, Cops7a, Ppp3ca, Bgn, Spsb2, Mef2a, Ptpa, Pnisr, Arpc2, Arhgef26, Tubb6, Hepacam2, Lzts1, Rspry1, Ankrd17, Rnf152, Shroom3, Mlec, Prrc2c,
Glg1, Map1s, Plat, Stk11ip, Tagln2, Ube3c, Erich1, Fbxo40, Nfix, Cdk11b, Drc3, Wasl, Ro60, Als2, Lats2, Lamp1, Trafd1, Nr1h2, Taf10, Cabin1, Kmt2c, Myof, Ppp1r12a, Pcdhb15, Cavin1,
Atrn, Tent4b, Larp7-ps, Disp2, Stbd1, Ulbp1, Cox19, Pcdhac2, Synj2bp, Hacd3, Dcaf5, Gpc1, Ahnak2, Prdm4, Sgk1, Spryd3, Crebrf, Ppig, Gmeb1, Ptprf, Adm2, Zc3hav1, Zfp36l2, Chm, Nrk,
Pde6a, Hnrnpl, Sorcs2, Szrd1, Slco3a1, Usp14, Srebf1, Morc4, Tpi1, Uggt2, Npepps, Nrarp, Smndc1, Tspan4, Fyn, Dhx36, Rtf1, Dnajb14, Tgoln2, Nav1, Pclo, Mrpl20, Hsf2bp, Tent5a, Ciz1,
Ptpn1, Nlgn3, Tnfaip1, Smad2, Znfx1, Pcdh19, Slc31a1, Bptf, Ap3d1, Ptcd1, Vkorc1l1, Atxn7, Sbno1, Cnih2, Rdx, Leprot, Rnf220, Klf9, Cmip, Serping1, Slc3a2, Mcfd2, Pofut1, Cnpy3, Cebpb,
Plpp3, Wtip, Zbtb20, Tesl2, Nlgn1, L1td1, Pcdha9, Cryba4, Sdad1, Kctd20, Sema7a, Tshz3, Zcchc24, Spen, Ankib1, Fdx1, Gclm, Tjap1, Nap1l1, Lmna, Mctp2, Bbx, Cbx5, Slain2, Cacul1,
Prkdc, Snhg11, Fhl2, Ilf3, Sec14l1, Cpeb4, Olfml2a, Arid1b, Add3, Lpl, Gli2, Ank3, Zeb1, Cyren, Fez2, Spacdr, Kif21a, Kctd11, Cpeb2, Dicer1, Ficd, Arhgap17, Sema3e, Epb41, Frem2,
Igf2bp1, Gtf2f1, Tefm, Mtdh, Psmb9, Gabarap, Kcnk12, Casz1, Orai2, Map1b, Sgms2, Phf20l1, Baz1a, Osr2, Ube3a, Mtx1, Fzd8, Aasdh, Bri3bp, Prmt6, Gfer, Lrrn4cl, Nemf, Itch, Atxn2,
Tmcc1, Slc7a5, Smap1, Map4k5, Snx27, Ammecr1, Plekhm2, Notch4, Pdss2, Actn4, Serhl, Samd4b, Htt, Pphln1, Fam174c, Gpr161, Calu, Luc7l3, Dazap1, Sp1, Irx3, Usp42, Fam47e, Crcp, Dusp3,
Pxn, Smagp, Trip10, Hivep1, Cdc42ep3, Ufl1, Ube2z, Pym1, Hlcs, Kazn, Psd3, Csrp1, Nrg1, Glis2, Ogfod2, Pcdha10, Ttf1, Aldh6a1, Esf1, Arhgef10, Dok1, Igf1r, Cd151, Rbbp5, Pcgf5,
Txn2, Vil1, Rad23a, Ski, Vwf, Hmgxb4, Ccdc34, Rhobtb3, Runx2, Fbxo9, Mocs1, Mknk2, Ssbp3, Rpap2, Srsf11, Myadm, Hyou1, Slc35g2, Trak1, Vti1a, Mab21l1, Il6st, Ubxn1, Irf2bpl, Dnajc1,
Mapkapk2, Bco1, Akap11, Sema3b, Klf10, Plxnb2, Wbp4, Arv1, Pou3f2, Stc2, Sipa1l2, Anks1b, Thap11, Csnk1g1, Pde4dip, Ahcyl1, Trim8, Klf6, Ppp1r9a, Tnrc6a, Usp1, Phf3, Rif1, Setd2, Secisbp2,
Dlgap4, Pcdha6, Rnf215, Dll1, Ube2l6, Tnfsf9, Btbd7, Rock2, Phf14, Tuft1, Zfat, Slc4a7, Arl6ip4, Sfrp1, Adcyap1r1, Prrc2b, Fbln1, Cwf19l2, Gorasp2, Fam222b, Fbxl12, Hspa4, Smarcc1, Larp6, Impdh1,
Wipi2, Snx9, Rfc1, Srek1ip1, Faf2, Mga, Pofut2, Basp1, Arf3, Khsrp, Taf3, Tmem179b, Klf13, Idh2, Acy1, Rxrg, Jmjd1c, Fermt2, Dcaf7, Ifnar2, Syngr1, Arl4c, Chaf1a, Kmt2e, Eif5b,
Plxnd1, Ibtk, Vasp, Tll2, Smc5, Cdc27, Mgrn1, Rflnb, Wbp11, Piezo1, Cd2bp2, Diaph1, Il1rap, Gtf3c1, Chst2, Gpatch8, Tlnrd1, Slc7a11, Mtf2, Dglucy, Ppp2r2b, Arl4a, Cep68, Raph1, Dda1,
Desi2, Pax6, Lsg1, Ripply3, Tnrc6b, Spag11b, Prr7, Ephb2, Lbh, Ccdc174, Irak3, Fmn2, Trim16, Golga4, Ino80, Slc26a2, Crocc, Man2a2, Cnfn, Borcs7, Nab2, Trim2, Mlxip, Sh3gl1, Pik3r1,
Tsc22d2, Pcdha8, Pcnx2, Zfhx3, Ankrd11, Map2k7, Utp14a, Ythdf2, Fndc3b, Sdc3, Slc35e1, Gprc5a, Fkbp1a, Phlda1, Mylip, Pofut4, Plcb1, Arid5b, Hykk, Ipo13, Arsb, Tekt1, Pcnx3, Tspan14, Gigyf2,
Satb1, Tcf4, Kremen1, Pkn2, Thumpd1, Akap9, Kpna4, Phip, Gadd45b, Trim10, Smc1b, Asap1, Ube2r2, Agtrap, Tfip11, Jak1, Irag1, Ppp2r5e, Fbxo42, Xiap, S100a16, Rxra, Cdcp1, Ebag9, Pbx1,
Palld, Psapl1, Fgfrl1, Prpf40a, Coil, Arl4d, Atp1b2, Ccnd1, Crbn, Lamtor1, Sertad1, Cacna1f, Rasal2, Itpripl2, Brd4, Osbpl8, Ccn1, Unkl, Ube2l3, Ahi1, Col5a3, Top1, Trnt1, Dysf, Pmm2,
Thy1, Met, Dync1li2, Rnf145, Irs2, Kdm5c, Mfap3l, Cdkl5, Zbed3, Atp6v1a, Hectd2, Bsdc1, Pold1, Nap1l3, Mindy2, Smg7, Sdc4, Myh10, Cnot4, Rsf1

Gene list: Genes Down-Regulated In HD Neurons Treated With ZFP-C Vs Control GSE127821
Study: GSE127821
